MAP2K3 knockdown 96h PC3
Homo sapiens, Enrichr library L1000 Kinase and GPCR Perturbations

Set type: genes differentially expressed after knockdown, knockout, mutation or overexpression of the named gene
Resource: https://clue.io/

Up-regulated or higher (300):
ABCC8, ABHD8, ACHE, ACR, ACTL6B, ADCY1, ADCY9, AFDN, ALX4, ANKRD2, ATAT1, ATOSB, AZIN1, B3GALT1, BAIAP2, BAZ1B, BIN3, BLMH, BNC1, BRINP1, BTNL3, BTRC, C3orf36, CABP5, CACNB1,
CACNB3, CAMK2A, CAMKV, CANT1, CAPZB, CARS1, CARS2, CATSPERG, CBFA2T2, CBLB, CCDC33, CCDC87, CCDC92, CCT8L2, CDKN2D, CFAP46, CGGBP1, CHRM5, CHRNA4, CIB2, CIITA, CNKSR1, CNNM2, COPS4, CPNE6,
CRYGA, CTCF, CTDSPL, CTNNA3, CTRC, CUL1, CYP2A7P1, CYP2U1, CYTH2, DDX41, DENND6B, DHX16, DHX58, DIP2C, DKFZP434C153, DLGAP2, DLX4, DLX6, DOCK6, DOCK9, DRP2, DTNB, DUSP21, DYRK1A, EDN2,
EFNA2, EGR4, EIF2B3, ELL, ELSPBP1, EMC3, ENTREP2, ERBB3, ERN1, ETV7, FIP1L1, FNDC4, FRMPD4, FSTL4, FUT6, FZR1, GAD2, GADD45A, GNB5, GOLGA8G, GPR6, GRAP, GRM2, GRM5, GSK3B,
GTF3C2, GUCY2F, H2AC13, HAPLN2, HECTD3, HECTD4, HES2, HLA-DOA, HPCAL4, HRH3, IBA57, IER3, IFNB1, IGHA1, IGKV1-5, IHH, IL1RAPL2, ING2, IRF2BP1, ITPKA, JMJD6, KANK2, KAZN, KDM5A, KHDRBS2,
KIR2DL4, KLF3, KRT83, LARGE1, LARP7, LGALS13, LILRP2, LIMD2, LIN37, LOC100294145, LOC202181, LOC440792, LRRC37BP1, LUZP4, LY6G6E, MAG, MAP1A, MAP2K7, MAPRE3, MARK4, MAST2, MED16, MELTF, MIER2, MIR622,
MLLT10, MR1, MRTFA, MRTFB, MUSK, MYL9, N4BP3, NBR2, NCR2, NHLH1, NIPAL3, NKX3-1, NPAS1, NPY2R, NPY6RP, NSD1, OCRL, OR1F2P, OR2H1, OR7E19P, OR7E24, P2RX2, P2RX6, PACS1, PACS2,
PCDHGA8, PGM5, PHF21A, PHF24, PIN1P1, PKNOX2, PLA2G1B, PLA2G2E, PLAC4, PLCB1, PLXNB3, PPARD, PPP1R2, PPP2R2D, PPP2R5B, PPP4R4, PRDM16, PRDX2, PRKCQ, PRMT2, PRR34, PRRC2B, PRRG3, PTCH2, PTPRA,
PUM1, PYY, RAB3A, RAB4B, RAI1, RALB, RALGPS1, RAP1GAP, RARG, RASGRP2, RBM12B-AS1, RBM42, RGS20, RIBC2, RYR2, SAA3P, SCAMP4, SDHA, SEC14L5, SEC24B, SEMA4G, SFRP5, SH3GL1, SH3GL2, SH3PXD2A,
SHC3, SIAH1, SLC12A6, SLC13A4, SLC19A4P, SLC24A2, SLC5A2, SLC6A9, SMARCB1, SMNDC1, SNED1, SNTB2, SNX13, SNX27, SOCS7, SPDEF, SPRYD7, SPTBN5, SRP14, SSBP2, SSTR3, SSX5, ST3GAL4, STK24, STK38,
STXBP1, SYNJ2, TADA3, TAOK2, TAP2, TBX2, TBX6, TCF3, TCP10L, TEC, TES, TEX13A, TEX13B, TFDP3, TGDS, TIMP2, TMC7, TMEM143, TOMM70, TRAF3IP2, TRIB1, TRIM3, TRPC2, TSC22D3, TTC22,
TTLL5, TULP2, TYRO3, UBTF, USP22, VAX2, VILL, VPS53, WDTC1, WNT16, WNT6, YKT6, ZBP1, ZFAND3, ZFP2, ZMYM3, ZNF195, ZNF212, ZNF248, ZNF3, ZNF324B, ZNF609, ZNF778, ZNRF4, ZPR1P1

Down-regulated or lower (300):
AARS1, ACADL, ADAM3A, ADCK2, ADCYAP1R1, ADPGK, ADRB3, AGAP2, AKAP7, ALDH6A1, AP4E1, APC, APH1B, ARHGAP11A, ASMT, ATF7IP, ATG3, ATP1B4, ATP6V0A2, BLVRA, BMP8B, BPESC1, BRCA1, BRCA2, BRD7P3,
BTBD1, BTG4, CADPS, CCDC57, CCDC70, CCDC82, CCDC9, CDC25A, CDC6, CDH20, CDK4, CDKL5, CDX4, CENPB, CENPI, CEP152, CEP72, CETN1, CFL1, CHM, CHMP2A, CHRNB3, CHRNE, CLDN14, CLUH,
CNGB3, CNTLN, COXFA4L2, CPEB3, CPT2, CRH, CRHR2, CT62, CTAGE1, CXCR6, CYB561D2, DCAF8, DDX28, DGCR5, DHX57, DNASE1, DNASE2B, DR1, DRICH1, E2F1, EEF1AKMT3, EIF2B1, ELOVL6, EML3, EPM2A,
EPN2, ERCC6L, EWSR1, EXOG, EXOSC2, EXOSC7, FAM204A, FAM224A, FANCG, FARSA, FASTKD2, FETUB, FKSG49, GABRA6, GABRR1, GADD45GIP1, GARNL3, GART, GDNF, GEMIN4, GGCX, GINS4, GLE1, GNL3LP1, GOSR2,
GP6, GPN3, GPR107, GPR45, GPR50, GPX5, GRIA4, GRIN2C, GRK1, H2AC15, HACL2, HAUS6, HEXA-AS1, HIF3A, HLA-DRB4, HMGCS1, HNRNPA3P1, HSD17B3, HTR1A, ID2B, IFNA10, IFNA6, INTS14, IVD, JAK3,
JAKMIP2, KCNA4, KDM4D, KERA, KIF20B, KIFC3, KMT2D, KRT38, KRT84, KRTAP5-8, LCAT, LDHB, LOC100130331, LOC100130741, LOC100287483, LOC100506571, LOC646934, LOC647070, LPAL2, LRP1B, MAGEB3, MAP2K5, MATN1, MATN4, MCF2L2,
MCPH1, MED8, METTL2B, MKI67, MLXIPL, MLYCD, MOS, MPL, MRPL9, MRPS12, MRPS14, MRPS16, MTNAP1, MTOR, MYH15, NAGLU, NCLN, NDST4, NDUFAF5, NEK4, NIN, NMRK2, NOC2L, NOTCH4, NPVF,
NSD2, NTN3, NUP188, OR2F2, OR3A2, OR7C2, OXLD1, PAXBP1, PDCD11, PDE6B, PDHA1, PDX1, PEX10, PFN1, PHAF1, PIWIL2, PKDREJ, PLAA, PLK4, PPIA, PPP1R11, PPP2R3C, PPP5C, PRDX6, PRLR,
PRO2012, PRPF19, PSG11, PSPN, PTBP1, PUF60, PUS1, QPCTL, RASGRF1, RBFA, RBL1, RBM19, RBMXL2, RCC1L, RECQL5, RGSL1, RNH1, ROBO3, RPL13A, RPL23A, RPL24, RPL7, RPL7A, RPL8, RPLP0,
RPN1, RPP14, RPS14, RPS16, RPS18, RPS24, RPS28, RREB1, RRP1B, RRP9, RXRB, S1PR2, SAR1A, SCIN, SCLY, SCNN1G, SDHB, SELE, SHH, SLC19A1, SLC25A16, SLC25A31, SLC5A7, SLCO1A2, SMARCC1,
SMIM2, SMIM8, SPOUT1, SREK1, SYNGR2, SYNJ1, TAS2R7, TDG, TET3, TEX14, THG1L, THOC6, TM2D3, TMEM109, TMEM208, TMEM243, TNPO2, TOMM34, TOP3A, TRAV8-3, TRIM17, TRIM46, TRIM9, TRMT1, TRMT9B,
TUBA8, TUBGCP2, TXNRD1, UBE2C, UBIAD1, USP24, WASHC3, WDR46, WWOX, XPNPEP3, XYLB, YY2, ZBTB14, ZBTB33, ZBTB44, ZCCHC4, ZNF343, ZNF35, ZNF471, ZNF480, ZNF613, ZNF614, ZP2, ZW10, ZWINT
